Set: LJP005 MDAMB231 24H-TG-101348-10
Species: Homo sapiens
Database: Enrichr library LINCS L1000 Chem Pert
Set type: genes differentially expressed after treatment with a drug or compound
Resource: https://clue.io/

Up-regulated or higher (50):
ACKR3, ALDOC, ASMTL, BNIP3L, BTG2, CBS, CDH11, CDKN1C, COL3A1, CXCL5, CYP51A1, CYTIP, DHCR7, DHRS2, DNAJB9, DNAJC12, ERBB4, F13A1, FADS1, FAM117A, FDFT1, FDPS, FOXO4, GABARAPL1, GAS1,
HBP1, HECA, IDI1, INSIG1, MAF, ME1, MXI1, QPRT, SC5D, SCD, SELENOP, SERPINF1, SERPINI1, SLC2A3, SPTSSA, SQLE, STXBP1, SULT1A1, SULT1A2, TCF4, TGFBR3, THBS2, THEMIS2, TSC22D3, ZDHHC11

Down-regulated or lower (55):
- ALDH1A3 (aldehyde dehydrogenase 1 family member A3)
- ANXA1 (annexin A1)
- AURKA (aurora kinase A)
- BUB1 (BUB1 mitotic checkpoint serine/threonine kinase)
- CAV1 (caveolin 1)
- CCN1 (cellular communication network factor 1)
- CDC20 (cell division cycle 20)
- CDK1 (cyclin dependent kinase 1)
- CENPU (centromere protein U)
- COTL1 (coactosin like F-actin binding protein 1)
- CRABP1 (cellular retinoic acid binding protein 1)
- CSE1L (chromosome segregation 1 like)
- F2RL1 (F2R like trypsin receptor 1)
- F3 (coagulation factor III, tissue factor)
- FABP5 (fatty acid binding protein 5)
- FHL2 (four and a half LIM domains 2)
- FZD6 (frizzled class receptor 6)
- GBP1 (guanylate binding protein 1)
- GINS2 (GINS complex subunit 2)
- HMGB2 (high mobility group box 2)
- HSPD1 (heat shock protein family D (Hsp60) member 1)
- JADE2 (jade family PHD finger 2)
- JUN (Jun proto-oncogene, AP-1 transcription factor subunit)
- MAP4K4 (mitogen-activated protein kinase kinase kinase kinase 4)
- MAPKAPK3 (MAPK activated protein kinase 3)
- MCM3 (minichromosome maintenance complex component 3)
- MCM4 (minichromosome maintenance complex component 4)
- MET (MET proto-oncogene, receptor tyrosine kinase)
- MT1E (metallothionein 1E)
- MT1F (metallothionein 1F)
- MT1G (metallothionein 1G)
- MT1HL1 (metallothionein 1H like 1)
- MT1X (metallothionein 1X)
- MYBL1 (MYB proto-oncogene like 1)
- MYOF (myoferlin)
- NT5E (5'-nucleotidase ecto)
- PCLAF (PCNA clamp associated factor)
- PSMB8 (proteasome 20S subunit beta 8)
- PTTG1 (PTTG1 regulator of sister chromatid separation, securin)
- RRM2 (ribonucleotide reductase regulatory subunit M2)
- S100A2 (S100 calcium binding protein A2)
- SERPINE1 (serpin family E member 1)
- SHCBP1 (SHC binding and spindle associated 1)
- SMAGP (small cell adhesion glycoprotein)
- SNRPB (small nuclear ribonucleoprotein polypeptides B and B1)
- SPATS2L (spermatogenesis associated serine rich 2 like)
- SPDL1 (spindle apparatus coiled-coil protein 1)
- THBS1 (thrombospondin 1)
- TIMM9 (translocase of inner mitochondrial membrane 9)
- TM4SF1 (transmembrane 4 L six family member 1)
- TOP2A (DNA topoisomerase II alpha)
- TPX2 (TPX2 microtubule nucleation factor)
- TSPAN4 (tetraspanin 4)
- UBE2C (ubiquitin conjugating enzyme E2 C)
- ZWINT (ZW10 interacting kinetochore protein)
